Organism: Homo sapiens
Source: Harmonizome dataset CMAP Signatures of Differentially Expressed Genes for Small Molecules
Set type: small molecule perturbation
Association: gene-small molecule associations by differential expression of gene following small molecule perturbation
Measurement: gene expression by microarray

Increased expression (99):
MMP16 C5AR1 EVI5 MMP3 PLD2 HFE PON3 BAIAP3 SEMA4A PTGDR GEMIN8 CD47 ZNF287 HOXA9 ERBB4 SPAM1 DYNC1LI2 AP2A2 CTDSPL PI4K2A CYTH1 BMP15 CEACAM5 NOX1 UBA7
CHST5 CELA2A GNAQ FGFR1 CFAP410 ZC3H13 VPS41 CUL4B SCRN3 MAPK13 NPY CACNA1I BAIAP2 PICALM GPR15 ATP6V1D MAPRE2 ADORA1 STAT5B MAGEA3 SLC12A4 PYGB RPL10L GGT1 KRT2
RNF6 TRIM23 MFGE8 RHEB SCN11A ZNRF4 VHL GLRX3 QTGAL PRKAR2A ARHGAP33 TMEM63A ALDOB SGK2 RPGR CFP KCNJ5 RAI2 GLS PDZD2 LIG4 PQBP1 CYP4B1 ALDH7A1 LAPTM5
STON1 VPS50 MARS1 TUT1 FST HIPK3 WDR76 ELAVL2 SLC5A2 GGA2 ADAM22 TRIM48 RASGRP2 CEACAM6 CHRNA3 ZMYND8 TMPRSS6 FLJ11292 TMEM259 ETV5 SOS2 ITGB4 B9D1 SS18

Decreased expression (99):
ALDOC, ANKRA2, AP4M1, ARHGEF3, ARMC7, ATAD3A, ATG9A, ATP8B2, BRAF, C5, CD302, CHMP6, CLDND1, CLSPN, CNNM4, CPPED1, CRLF1, CTNND2, CWF19L1, DRAP1, ENTPD5, ERO1A, EYA2, F8, FAM86C1P,
FBXL2, FBXO31, FCHO1, FGGY, FLT4, FOXRED2, GATA6, GMEB1, H2BC11, HMOX1, IL15RA, INO80D, INTS9, IRF2BP1, JMJD4, KAT2A, KLK5, LDAF1, LNPEP, LZTS3, METTL25B, MFSD12, MITF, MUL1, NDST2,
NIPAL2, NPFFR1, NPL, NPY5R, NUP62CL, PARPBP, PCSK7, PDP1, PELI1, PIM2, PLA2G3, PLEKHO1, PLEKHO2, POMZP3, PRRG2, RASSF1, RHPN1-AS1, RNH1, RPL23AP32, SARS2, SETMAR, SGPP1, SH2D4A, SLC17A5, SLC6A14,
SMARCAL1, SNIP1, SPINK5, STBD1, STX1A, TBX19, TESC, TIMM17B, TMEM115, TMEM183A, TMEM53, TRAPPC14, TRPV1, TTC23, TWF2, WDCP, XKR8, YJU2, ZNF34, ZNF442, ZNF639, ZNF696, ZNF747, ZSCAN26

Gene list: homatropine-5477
